GSE108654 Islets-vs-hESC-OE-likeCells Hs
Homo sapiens, Enrichr library Diabetes Perturbations GEO 2022

Study: GSE108654
Set type: genes differentially expressed in disease samples or models against controls
Resource: https://appyters.maayanlab.cloud/#/Gene_Expression_T2D_Signatures

Down-regulated or lower (221):
ABCG4 ACTN3 ACTRT2 ADARB2 ADGRG4 ADH1A ADH6 ADORA2A AFP AGR2 AIF1 ALX1 AMBP APOA1 APOA2 APOA4 APOB APOC1 APOC3 APOE AQP2 AQP5 ASCL2 ASIC1 ASIC2
B3GAT1 BRINP2 BRINP3 BTBD17 C1QL2 C2CD4C C8G CADM2 CADM3 CALB2 CBLN1 CBLN2 CD8B CDH16 CHGA CHRNA2 CHRNA3 CHRNA4 CHRNB4 CHST13 CLCN1 CLDN18 CNGA4 CNTNAP2 COL26A1
COL4A6 CPXM1 CRB2 CRIP3 CRISPLD1 CXCL14 CYB5R2 CYP2C19 CYP2C8 DCC DDC DIO1 DOK3 DPYSL5 DUSP9 ELAVL2 EMX1 EPHA7 EPHX3 EPS8L3 ESPN F2 F7 FABP1 FABP3
FABP7 FAM162B FAM3D FAXDC2 FEV FFAR2 FSCN3 FSD1 FTCD GABBR2 GALNT5 GALR2 GAST GBA3 GDPD2 GFRA3 GFY GIP GLTPD2 GNG3 GNRH2 GPBAR1 GPR162 GRIK1 GUCY2C
GZMB GZMH HBQ1 HS3ST5 IGDCC3 IGF2 IGF2BP1 IHH IRX3 IRX5 ISX ITIH1 ITIH3 ITPKA KCNA4 KCNK13 KCNK17 KCNN1 KCNS3 KHDRBS2 KLHL4 KLK12 KLK13 KREMEN2 LIN28B
LMX1A LMX1B LRP1B LRRC26 MGAT5B MLN MME MPPED1 MYCN NAT8 NEFL NELL1 NETO1 NEUROD4 NEUROG3 NHERF4 NHLRC4 NKAIN4 NLGN3 NOTUM NPBWR1 NPY5R OPRK1 OR51E1 OSR1
PAQR9 PAX4 PCDH11X PIP5K1B PIRT PLA2G10 PLA2G3 PLD5 PLPPR3 POU3F4 PPP1R17 PROC PRODH2 PROKR1 PSCA PSTPIP1 PTGER2 PTHLH PYY RASGRP2 RDH12 RESP18 RET RIMS4 RPRM
RXFP4 SERPINF2 SFT2D3 SIX6 SKOR2 SLC13A2 SLC14A2 SLC17A8 SLC18A1 SLC22A14 SLC38A11 SLC38A3 SLC45A2 SLC6A18 SLC9A2 SLITRK2 SORCS2 STAC STUM SULT1A4 SYT6 TDO2 TFAP2C TGM3 TH
TMEFF2 TMEM171 TMEM190 TMTC1 TNN TNNI3 TNP1 TPH1 TRABD2B TRIM71 TRPA1 TRPC7 TSPAN32 TTC29 TUBB4A UPK1A VGLL2 WDR86 ZAP70 ZBTB7C ZPLD1
